TADA1
Homo sapiens, Harmonizome dataset CM4AI KOLF21J CRISPRi Gene Perturbation Atlas

transcriptional adaptor 1. TADA1L is a protein subunit of the human STAGA complex (SPT3; (MIM 602947)/TAF9 (MIM 600822)/GCN5 (MIM 602301) acetyltransferase complex), which is a chromatin-modifying multiprotein complex (Martinez et al., 2001 [PubMed 11564863]).[supplied by OMIM, Apr 2009] (NCBI Entrez Gene Database, 117143)

Set type: gene perturbation
Association: gene-gene perturbation associations by differential expression of gene A following perturbation of gene B
Measurement: gene expression by RNA-seq

Increased expression (356):
EQTN, FRA10AC1, APOH, FAM221B, VCX3B, TNFRSF9, CBX4, CPB2, RGS8, ALPK2, CD48, EFCAB3, P2RY6, MUC1, UNC13C, GRXCR1, TEX19, IL17REL, PTGDR2, SPX, NNMT, BTBD18, CCDC170, SPAAR, SKA1,
NAT16, LOXL4, SPMIP11, EBF4, PDE7B, LTB4R, KIF12, TYRP1, NUGGC, SPINT3, KCNJ9, DAPP1, ANKRD22, HCRTR1, AKR1C2, ZEB2, PF4V1, CD69, GLUD2, HOXD10, HYAL4, ANGPTL7, OR52A5, NPC1L1, TPH1,
LBX2, VSX1, MPL, LGALS2, TECTB, C2orf78, PRR29, SLC22A9, PRDM8, ZNF804A, WNT8B, SPDYE11, RLN3, PMFBP1, UNC45B, DEFB106B, OR6B1, GALP, C3orf22, OR51L1, KCNE4, CRX, CYP4B1, BOLA2, TEKTL1,
ST6GALNAC1, CCER2, CXCL13, ASB11, TBC1D3B, IQCF2, CYLC1, TREX2, ASB4, CD72, ABCA9, RPS27A, CLEC6A, ROPN1B, ROPN1L, IRF2-DT, PRRT1B, H4C14, SMIM43, SERTM2, ODAPH, CFAP157, PLPP4, SMIM38, CPHXL2,
ARX, PCDHGA9, C3AR1, KL, RNF183, RPS11, CCIN, PCDHA2, ELAVL4, CYP26C1, FAM153A, RAET1G, SLC22A10, FABP9, FOLR1, LY86, MYBPHL, NAPSA, ITK, CCR6, UGT2A1, GPR83, IL1R1, BLNK, VCX3A,
UTS2, CDSN, ZNF257, TLR4, TLR7, OR2A12, MEOX1, ESM1, SLC26A1, SIRPB1, CHRNA1, GPR61, FAM209B, IFITM5, MORC1, COX7B2, TTBK1, NGB, GPR62, HSD11B1, CIDEA, FCN1, KMO, HMGB4, TBC1D21,
CHP1, PLGLB2, CD5L, GP1BB, EBLN1, CST1, LCT, CTAGE4, PHLDA1, TH, SCNN1B, C7orf33, ZNF596, SPATA9, LRRC43, LYZ, FNDC1, FOXS1, TMEM31, TFAP2A, LRRC25, ORM2, ITPKA, CHMP4A, CNR2,
VWA3A, NPY2R, CXorf58, PPP1R27, TRPM1, C20orf144, KCNA7, XRCC1, KLK15, FBXO39, HTR4, LRRC24, DCSTAMP, LGALS14, SLC17A3, TEX12, TMPRSS13, TMPRSS15, A1CF, SLC22A24, PRR23A, DEPDC1, PEX19, BRD8, CENPI,
NPPA, TMEM179, RPL26, RPL9, LEFTY1, CEP78, SERF2, RTL8A, HYAL2, RPS13, SENP7, RPL32, SLC67A2, TM2D3, GFAP, KCNK5, B4GALNT2, SUFU, IER5L, GPR85, TPPP, WTIP, CIAPIN1, OR4D1, S100A4,
KIF26B, HIC1, NFYC, HECTD4, BZW1, NOXRED1, NFIA, PCYT2, ASIC2, PPP1R3D, KIF2C, ACOX2, H1-1, SEMA4A, TXNDC9, ANKRD13D, AMDHD1, LDLRAD4, TMPRSS12, SYNPO2L, SNCG, RPS23, PDZD2, DACH1, CERCAM,
CKAP2, DGKZ, RHNO1, ZNF182, B2M, TXN2, HSD17B12, WWOX, TXNRD2, DHRS2, GDAP1, MINDY4, RPL6, ZNF213, H3C1, CDK5R1, FXR2, EPHB1, MINDY3, GABARAP, DRC3, ERG, KDM1B, LEFTY2, PARL,
SSX2IP, SEPTIN1, RHOB, SPTSSB, GPATCH1, PARD6B, RNF43, FBXO36, PICALM, ESPL1, OR2H2, POMC, SIGIRR, DUSP4, GALNT10, AUTS2, CCDC85A, BORCS7, ACP6, CENPE, PFDN5, GPR156, UST, FAXDC2, PHB1,
RPL27A, SCAMP2, MED7, ARL6IP4, EPDR1, S100A13, TIMM10, FREM1, IL6ST-DT, ERAL1, RPS6, ACVR2A, USP18, RASSF7, GMPR, EEF1A1, ARID5B, RNPC3, FGF13, AK3, RGS6, NUF2, BACC1, ERI1, PPIB,
RPL21, STIL, SLC25A3, FCER1G, MED27, DUSP26, SLC39A13, ITGB1BP2, MPHOSPH10, SPRR2F, TCF25, BCL7C, MRPS31, IFT81, ABI2, H4C11, WDR93, FAM204A, RPL17, GYPC, EIF4G3, PRKCQ, UQCC2, MYL12A, IL15,
TMX3, CDC50B, LSM2, DDX52, GPR173, FOXA2

Decreased expression (175):
AASS, C20orf96, WDR19, USP9X, TRERF1, FAM24B, FUT2, JARID2, SLC16A1, RBPJ, HRH4, UGP2, SHISA9, L1TD1, MT1X, SPMIP4, NDUFC1, ERN2, TERF1, RAPGEF5, HSP90AB1, SLC43A3, UVRAG, ABCC4, MARCHF10,
VCAN, DCUN1D4, RNF207, UNC5D, ZMAT4, GPC4, CD24, HTR7, KCND2, TMEM158, SLC15A1, MEIOC, CNN2, ATN1, HMGA1, POSTN, ANKRD42-DT, CLEC4A, MMP20, ZNF492, POPDC2, ZNF391, SH3TC2, CATSPERT, ROBO4,
KCTD4, SAXO5, SCRG1, NRROS, OOSP1, IL12A, CORT, CSTL1, H3-7, FETUB, TMT1B, TPTE2, PRTN3, KLK8, A3GALT2, LILRB3, MYPN, SLC6A12, LOX, FAM107A, SLC39A5, MROH5, CEBPZ, VIM, RIMS2,
BEX3, FBXO11, TBC1D13, MSANTD2, RNASEH2A, SLC30A7, COL26A1, PSAT1, SMIM12, ALDH7A1, KHDRBS1, PHF21B, COG2, GRIN2B, BCOR, HSPE1, PRKACB, VASH2, SCTR, CUTC, PABIR2, SQSTM1, CDH7, TMEM50B, NLGN4X,
FOXO1, SYT1, CRYZ, MARCKS, PAWR, HSPD1, ALOX12B, NOXO1, GPM6B, EIF3A, PBXIP1, ANOS1, DNMT3B, DCDC2C, CCK, TOR3A, NUP93, CAPRIN2, CDK2AP1, PAIP2B, NUTF2, MAP3K7, PTPRS, UBXN7, PLXNA1,
NAP1L1, SEC63, PPOX, RAD51B, ADGRV1, MGST1, SMAD6, ZNF844, MAF1, KCNMB3, UGT8, ANKS1A, ARB2A, PHC1, PRDX6, THAP1, MTHFD2L, DDX60, GNPTAB, SYT6, CLK4, HSP90AA1, PEX5L, STXBP6, PCOLCE,
VAC14, TNIK, GDPD2, SPAST, C5orf47, CFAP46, KNOP1, TVP23C, GPHN, PALM2AKAP2, TEF, TRIM47, ZNF281, MYL6, NRTN, CTXN1, ZSWIM5, ZNF239, ZNF202, FIBCD1, CDH12, UCHL1, POLK, HSD17B1, CDC42BPB
